# MCF7 AMINOGLUTETHIMIDE 10UM 24H

Organism: Homo sapiens
Source: Enrichr library Sciplex Drug Perturbation Signatures 2025
Set type: genes differentially expressed after treatment with a drug or compound
Resource: https://jaspar.elixir.no/

Up-regulated or higher (498):
ABCC3 ABHD11 ABHD12 ABL2 ABTB2 ACTG1 ACTR2 ADAMTS19 ADISSP AGR2 AHCYL1 AHNAK ALCAM AMBRA1 ANK3 ANKRD27 ANKRD28 APLP2 APPBP2 ARB2A ARF1 ARF3 ARFGEF1 ARHGEF28 ARID2
ARL6IP1 ARMC1 ARMC9 ARPP19 ARSD ASAP1 ASF1B ATF5 ATL2 ATP1A4 ATP2A3 ATP5F1D ATP5MC2 ATP5PD ATRX ATXN1 AVL9 BABAM2 BAG1 BAG3 BASP1 BAZ1A BAZ1B BAZ2B BCKDHB
BCL7A BDP1 BFAR BICD2 BICRAL BPTF BRCA2 BRK1 BRWD1 CALCR CALM1 CALR CAMKMT CAPN8 CBR4 CBX5 CCDC57 CCNI CCNY CCSER1 CDK17 CDV3 CELSR2 CENPB CEP290
CEP89 CERS4 CERS6 CFAP97D1 CHD8 CHLSN CHPF CHSY1 CKAP5 CLDN4 CLU CMBL CNIH1 CNST COL4A5 COMMD10 COX19 COX4I1 CPA6 CRTC1 CSDE1 CSNK2A2 CTIF CTNNA1 CXXC5
CYB5B DAND5 DBT DCAF10 DCDC2 DCP1A DDB1 DDX56 DENND1A DIAPH2 DNAJB14 DNAJC13 DNM2 DNMBP DNPEP DSCAM DSPP DYNLL2 EEF1A1 EEF1D EEF2 EEFSEC EEIG1 EEIG2 EHMT1
EIF2AK2 EIF3H EIF4A3 EIF4ENIF1 ELAPOR1 ELF2 ELOF1 ELOVL6 ELP2 ELP4 EMB ENOSF1 ENOX2 ENTREP1 EP300 EPC2 EPCAM EPS15 ERC2 ERCC6L2 ERGIC1 ESR1 EVL EXT1 FAM117B
FAM133B FAM13B FAM174B FANCL FBXL19 FBXW11 FDFT1 FDPS FGF13 FKBP4 FLNB FLOT2 FMN1 FOXJ3 FOXO3 FOXP1 FOXRED2 FTH1 FZR1 GAN GAPDH GFM1 GIGYF2 GLI3 GLRA3
GMPS GNAS GOLGB1 GOLM2 GPATCH2 GPHRA GPRC5A GSK3B GTF2H3 H2AC6 HACD3 HECTD1 HEXA HGS HHAT HLA-E HM13 HMCN1 HMGN1 HNRNPA2B1 HNRNPC HNRNPK HNRNPU HNRNPUL1 HRNR
HS3ST3A1 HSP90AA1 IDH2 IFI27 IGFBP4 ILF3 IRS1 ITFG1 ITPR2 JAK2 JARID2 KAT6B KAZN KDM5A KDM6A KIAA0825 KIF16B KIF2A KMT2C KRT18 KRT19 KRT80 LAMTOR1 LARGE1 LARP1
LDOC1 LMBR1 LMF1 LOC112694756 LRBA LRP1B LRRC58 LRRC59 LSM14A LUC7L MACF1 MACROH2A1 MAGED1 MAGI3 MAP4K3 MAP7 MARCHF6 MAVS MBNL1 MCC MCCC2 MCM7 MGAT4A MGAT5 MKI67
MLPH MLXIP MORF4L2 MPP2 MROH1 MRPL13 MRPS10 MRPS21 MTMR12 MYO5C MYO6 MYO9A MYOF NALF1 NBPF15 NDUFB11 NEBL NHLRC2 NINJ1 NLN NPEPPS NPM1 NR2C1 NR2F2 NR3C1
NRIP1 NSD1 NUCB2 NUCKS1 OGA OGDH OS9 OSBPL9 P4HB PA2G4 PABPC1 PAN3 PARK7 PBRM1 PBX1 PCBD2 PCSK7 PCYOX1 PDCD7 PDE3B PDE7A PERP PFDN4 PGR PGRMC1
PHACTR2 PHB2 PHC3 PHTF1 PI4KB PICALM PKM PLCB1 PLEC PLEKHA5 PLEKHB2 PLXNA4 PNN POLE2 POLG2 POLR1B POTEF PPDPF PPP3CA PRAG1 PRELID2 PREX1 PRICKLE2 PRKCA PRKCE
PRKCI PRSS8 PSMA4 PSMD1 PTK2 PTMA PTPN12 PTPN13 PTPRF PTPRK PUF60 R3HDM1 R3HDM2 RAB2A RAB31 RAB35 RAB3D RAD51C RALGAPA1 RAP1A RAPH1 RARG RBM47 RDX RERE
RERG REST RHOBTB3 RHPN2 ROCK2 RORA RPL13A RPL15 RPL19 RPL29 RPL3 RPL32 RPL36AL RPL39 RPS2 RPS20 RPS23 RPS27 RPS3 RPS4X RPS5 RPS6KA3 RPS8 RPSA RRAS2
RSBN1 RTN4 RXRA SACK1B SARS2 SASH1 SCUBE2 SEC24B SEC61A1 SECISBP2L SEMA3C SENP5 SERF2 SERINC3 SERPINA3 SET SF3B1 SFXN4 SGCG SGK3 SH3BP5 SIL1 SKAP2 SLC25A21 SLC38A1
SLC38A2 SLC7A2 SLC9A1 SLC9A2 SLC9A7 SMARCA4 SMARCC2 SMC5 SMCHD1 SMIM14 SMIM44 SNX29 SON SOX4 SPDEF SPTSSB SRP72 ST6GALNAC2 STC2 STK24 STRBP STYXL1 SUPT16H SYCP2 SYNRG
SYTL2 TAF7 TBC1D31 TBC1D5 TBCK TBL1X TBX2 TCF25 TCFL5 TEAD1 TELO2 TFAP2C TFF1 THRAP3 THSD4 TIAM1 TLK1 TM7SF2 TMCC1 TMEM117 TMEM131 TMEM192 TMEM64 TMSB10 TNK2
TNPO3 TNRC18 TOP3A TOP6BL TPI1 TPST1 TPT1 TRAPPC9 TRIM27 TRIM56 TRIP11 TTC17 TTC3 TUBB TUG1 TULP4 TXNIP TYW1 TYW1B UBE2R2 UGCG UGDH ULK4 UNKL UQCRH
USP48 USP8 VHL VKORC1L1 VPS13D VPS45 VSIG10 WBP2 WDPCP WDR43 WDR59 WDR70 XBP1 XIAP YWHAB YWHAG ZFP36L2 ZNF148 ZNF217 ZNF292 ZNF43 ZNF609 ZNF91

Down-regulated or lower (499):
NFX1 VDAC2 DYNC1H1 PHB1 TPM4 FHIT BRMS1L CCAR1 COX6C NDE1 PBX3 UBE2O ZDHHC7 CCT3 USP37 FOXK2 CAPZB SUPT3H ARID1B RNF213 FAM120C UBXN4 EXOC4 ADNP TAF1B
SKA2 TET2 EIPR1 EZH1 ZFAND3 GMDS DAD1 ITGB1 CTPS2 WDR4 TBC1D9 ERBB4 DCAF7 TRIM33 RPS6 GALNT6 DRAM1 ETFA AHI1 CUX1 ZSWIM6 TUBD1 CSE1L PDXDC1 TJP1
RBL2 GREB1L ARID1A ANXA7 FCHSD2 ZNF804B SLC38A10 NARS2 ZFYVE16 CST3 RPS18 PAPOLA PDCD6IP VAPB ACTN4 YWHAZ PKN2 SLC25A36 S100A10 PALLD GALC NCOR1 ACACA RNF168 TRA2A
COX5B DLGAP3 PDCD4 DMXL2 HDAC2 LDLR TAF15 TRIO STUB1 NRF1 DNM1 RNASE3 NCOA6 UBE2Z SYNE2 VMP1 AKAP13 CDYL2 MAP3K20 SMYD3 DEGS2 VPS13B DLG1 SYT12 MAP2K4
ATP5MC1 RBMS1 TNKS2 SHISA9 AFAP1 CAMSAP2 TXN2 NCOA3 LITAF MED13L STK39 RAD51B TMEM245 PRKDC DHX40 SNX27 TNKS GTPBP4 HIBADH NHERF1 KIF3B NCBP1 MED12L ECPAS KIAA1217
UBE3C TRIP12 JUP CDKAL1 TLK2 UBE2K CLIC4 COA1 MIA3 MLLT10 GIPC1 SCD CEACAM6 EIF6 AP3D1 UBR2 KATNBL1 NSD2 ZCCHC2 FKBP3 ACTN1 INO80 NOLC1 WEE1 AK1
PHACTR4 SNX6 WAC MYH9 EPHA4 BTBD7 CTSD GRB2 CLIP1 KIF11 ATXN7 TANC1 UBN1 FN1 MRI1 RPL30 POLK FITM2 LGALS12 SCFD1 RBFOX2 PROC MTCL2 DHX32 PLEKHA7
SETD5 EGR1 RPL31 GNA12 SEPTIN9 HUWE1 ATP1B3 PPM1D PACSIN2 EEF1A2 SMURF2 HS6ST3 CCND1 NUDCD1 SPRED2 UBE2E3 EYA2 DAGLB MED27 PPP1R10 HDLBP TPM3 GATAD2B IFI6 DIDO1
CLDN3 MARK2 MBTD1 ARMH3 RREB1 GNAI3 IVD NUP54 ARHGAP26 PPP1CA UTP20 CUL5 THBS1 MDM2 VAV2 GNAQ BTBD1 PARD3 ZRANB1 MTA3 SND1 RNGTT RPL14 HDGFL3 CLASP1
NMNAT1 CMSS1 EIF2AK3 TAF2 CUL3 POLR1A RALY NOCT RANBP17 NR6A1 ERRFI1 MYO5A KNTC1 GNB1 MYL6 PHLPP2 SMURF1 BTRC RPS15A TET3 SNX4 SPICE1 SLCO3A1 MYO1E HLCS
RSU1 QPRT SOS1 E2F3 GLYR1 IGF1R PDIA6 VPS35L PPM1G TMPRSS4 PDSS2 PPP1R12B GTF2IRD1 GNA14 KIF1B PSMC6 ABCC5 B4GALT1 GPATCH8 ATXN7L1 GTF3C1 CPT1A CTNNA3 PAWR SLC25A25
PCBP3 PDZRN3 OSBPL2 TMOD3 ARL15 DCAF5 DDX6 HP1BP3 ACLY ELAPOR2 RTN3 MALRD1 TRIQK CLN6 TP53BP1 LRP10 AKAP10 MTMR14 EYA3 NOTCH2 GATA3 FOXO1 QTGAL MYL12A GFRA1
YLPM1 NBEA PPP1R13B ZBTB4 MEIS2 SCARB2 PRLR HIP1 SSR4 CDK5RAP2 CDC42BPB DROSHA NBPF10 SLC24A3 PCNX4 CENPP RABGAP1L RBM6 AHCYL2 NUP205 EIF1 RPL8 ANKRD17 PLPP1 CHRNA5
CLSTN2 CCSER2 PSMD6 FAM219A PCMTD2 THOC2 ZZZ3 AKAP9 TARS1 CDYL IDE PRDX5 ATP9A SCAI SVIL RARS1 CAMK1D RPS6KB1 WDR6 FLOT1 KPNB1 OSGIN2 DGCR2 NUP98 TBC1D12
PLXDC2 DNAJC11 TMX1 NPC1 ZC3HAV1 IQGAP1 KDM5B PRRC2B GNGT1 TPR TRRAP SFMBT2 PPP2R5E ADCY1 LMNB1 MARCHF9 ATP2A2 WRN PARD6B ZRANB3 BMPR1A CHCHD2 NUP214 DLC1 ZFR
ZNF638 PLEKHA6 POLH TOP2B KPNA3 TANC2 TENM3 SFPQ RPS15 AURKA BRAF PTGES2 ZNF398 MIDEAS AGO3 MB21D2 MACC1 DTNA NF1 DCAF1 NIBAN2 PIP5K1A PPP1R12A CREM EIF4G1
LIN52 RPL28 ASH1L TOM1L2 MYCBP2 MYO1B TLN2 MBOAT2 RPRD2 RCOR1 CTNNB1 OLA1 SIN3A EEF1B2 SELENOS RC3H1 ANO6 SAP30BP CGN CEMIP2 MYH14 CHD9 HNRNPF ANKS1B TRAP1
VCL RPS25 FRAS1 CENATAC HIPK2 HIF1A TASOR2 NPNT PUM1 AUTS2 AZIN1 NUP58 CLTC RTN4RL1 RO60 NDUFS1 DSTN HMCES UBAP2 ALKBH5 CPAP ZMYND11 MESD DBF4 SIPA1L3
ATP8A2 IGSF3 SMC4 SCAMP2 PSPC1 USP32 GALNT2 GON4L HSPB1 CADPS2 GNA13 MIS18BP1 EP400 ATAD2 HELZ BRIP1 FANCI RUNX1 LONP2 KDM2B FBP1 STARD10 MAP4 PSEN1 TPM1
MTDH APP RSRC1 RHEB TRIM37 BCAR3 SEMA3E GAPVD1 ZNRF1 XXYLT1 HNRNPR LRPPRC PITPNB PCNX2 PRR11 PIP4K2A NAA25 ZDHHC12 LIMK2 SRGAP1 KRT8 PTBP3 VPS13C SBNO1
